Silenced gene: BHLHE23
Species: Homo sapiens
Database: CM4AI KOLF21J CRISPRi Gene Perturbation Atlas, Harmonizome

Up-regulated genes (485):
MYO5B, ZNF691, USP5, CHRD, MUC15, GSDMC, LYZL1, NRG1, IGFBP5, SIX2, MAGEA8, LSM4, BAHCC1, RNF228, ZFHX3, SYT10, DPP10, TGM7, KCNS1, MLN, PLIN5, ZNF883, TGM6, FAT1, STAR,
C1orf185, SHLD2, ETAA1, ARL3, NNAT, CD27, LMAN1, CCNO, NUDT18, TMTC2, RASA4B, SHROOM3, TCAP, CADM1, ADCY7, RB1CC1, ENC1, NICOL1, CTXN2, FAT3, MXRA5, CLEC1A, CEMIP2, CAPN6, NIPAL4,
OTOA, VGLL1, PTCHD4, RTN4RL1, SLC6A20, CLIC2, FAM110A, TAF7L, BHLHA9, OLA1, CELSR3, AGO4, DKK4, MACF1, TTC29, MID1, LTBP1, PDZRN4, ADGRL3, SFRP1, SULT2A1, FZD2, CFAP418, PSG3, KISS1,
SYCE2, CHST5, LEO1, ELF5, MAGI3, LRMDA, PTP4A1, C2CD4A, MOS, ZNF331, ERP27, PCDHGA4, FZD8, SMARCE1, DDX60, PSAPL1, ZFHX4, LIPN, C14orf39, ID3, ACSM4, SMIM35, FOXL2, ACAP1, RSPH3,
RSPO3, TMEM132E, SAXO3, GLIS3, KRT19, COX6C, OR52H1, ARID3A, PRELID2, CDON, CCND1, GJA9, ZNG1A, PCDHGC4, PGA3, SP8, CAMK2D, NEBL, SOBP, FEZF1, PWWP4, SCLT1, OR13A1, TMSB10, OR2AJ1,
STK39, NCF4, ST8SIA6, ARHGAP29, PARP8, THSD7B, LGALS12, ABCA10, TNRC18, OTOS, KBTBD12, FRMPD3, PNMA6F, SDK2, ADAM28, GRHL2, IL1RAPL1, CNTN6, TNFAIP1, APLP1, FLRT3, IGSF3, GALNT5, LHX5, PRRX1,
SHTN1, SLITRK6, MERTK, MID2, HS6ST2, PGCKA1, DNAAF1, AP3B1, SOX9, ZNF785, THEMIS, DLK1, KTN1, ROR2, NR2F1, NECAB2, ADAM17, FBXL20, FYCO1, FRZB, TDRD7, ABCA1, PHKB, DACH1, KIAA1217,
TSC22D4, OR2A5, OXGR1, SVIL, SIX6, H4C12, LRRIQ1, SNX11, DYNLRB2, FZD3, MEIS2, SIK3, ONECUT3, TBC1D12, GAD1, FAXC, CNTN5, CHD2, MCF2L, CFAP97D2, SLC25A2, IL2RB, SEMA6D, WNT7B, KCNT1,
ZSWIM6, CHD3, SRP14, SMOC1, SIM2, ARL4C, RTP3, EFHD1, SLC25A4, TMIGD1, CRABP2, DICER1, TKTL1, DLX6, DCN, PAX6, APLP2, LOC101929614, ELOB, HERC3, TRAF5, ERG, CLRN1, TSPAN18, SCG2,
EXT1, TASL, MYO3B, LRRC70, GPR35, HPSE2, KLHL41, GREM1, ZFYVE9, UBE2B, RAX, CASP5, GPAT2, FREM2, PTH, ZNF423, MAF, PCDHGC5, AUTS2, ENKUR, CRISPLD1, ZNF662, LMBRD2, APOBEC3A, IL36RN,
C9, MRPS12, FJX1, EGR3, GUCY1A1, LIX1, PLCH1, SLC38A11, CFAP97D1, SLC30A4, RLBP1, LRRC3C, MUC22, EMX2, FGF5, RHOU, PPP1R3G, GPR50, VAX1, SOX5, IDS, DKK1, ZIC1, SLC10A5, IGDCC3,
ID4, TBX1, CCN5, CFAP107, SMPD1, MEX3A, PHIP, HES1, SLC39A12, CHRNG, LRRCC1, TMEM45B, BTLA, ESPNL, UMODL1, RNASE13, SH2D4B, CCNYL1, BMPER, PPP1R1C, CUX1, VSX2, EFNA5, CREB3L3, DUOXA2,
CD99, FXYD2, METTL2A, OLFM3, POU2AF1, SAT1, CLEC19A, SERPINA12, TRMT13, GFI1, SCAF11, SRGN, CDH6, MECOM, HES5, OR5A1, SOX14, UFL1, COL4A6, FZD5, EPHA4, DCTN3, SPRR2E, CDH2, APOC2,
PLXNA3, EFNB2, HHIPL2, GJC2, MYO6, NTSR2, HAPLN1, MARCHF6, EGR2, PEG10, MYL4, SLC1A1, DMD, PRTG, NPDC1, TMPRSS13, ID1, GUCY1B1, B4GALT2, XK, CDH20, LRP2, FABP12, ARPIN, GLI3,
FBN2, NRCAM, CD300LF, FGF3, ZP2, DNAJC15, ARSI, P2RY13, CBFA2T3, CPHXL, TENM3, ACSM5, MSX2, GSTM5, NCBP2L, NKAIN3, SLC25A45, DLX3, AGA, MCHR2, RNF130, MED12L, TOR1AIP2, CAPN11, LIM2,
RPAIN, SCUBE1, ERBB4, MALT1, SP9, CDKN3, LRRC14B, FOXG1, CHRND, PTH1R, BEST3, FST, MAPK10, ZC3H11D, DMBX1, ZNF804A, LEF1, SOX21, ASXL1, GPC3, SMCO1, PIK3R3, NAV3, SVIP, DYNAP,
ZNF621, TLE4, NOG, PTMS, DUXA, AKAP11, TFPI, HESX1, NHLRC4, DNAH6, MAP2, TSC22D1, TPBG, ITPKC, ASXL3, ARL6IP1, ERVV-1, NDST4, PRSS55, C6orf141, ANKRD1, TMEM270, DAD1, DSP, DLX5,
SERPINB7, LRRC4C, PAX2, FGF8, STK3, HID1, PCP4, ZFP92, GREB1L, CORIN, TMEM54, PRELID3A, GPM6A, AR, ZBTB7C, ZNF683, TRIM29, MBNL2, NOTCH2NLB, PALLD, GRIK2, GALP, ZBTB20, SIX3, ZNF597,
MGAT4D, NR2C1, FOXE3, UBQLNL, SLCO2A1, ZACN, PCDH9, CXCL13, ZBTB8A, SETD7, ZNF705A, SMCO3, ANKRD63, WFDC6, MAML3, SPP1, RPRM, PCDH11X, MEST, ZNF521, CLEC2A, FEZF2, UBE3D, GDF15, CRYAA,
MBIP, SFRP2, CIMAP1C, ZNF385B, TP53I11, COMMD8, CACNB2, SOX11, ECM1, LHX2
